Gene set: MKNK2 knockdown 96h HCC515
Species: Homo sapiens
Database: Enrichr library L1000 Kinase and GPCR Perturbations
Set type: genes differentially expressed after knockdown, knockout, mutation or overexpression of the named gene
Resource: https://clue.io/

Up-regulated or higher (300):
AANAT, ABCA12, ACAP2, ACSL4, ACTR1A, ADA, ADAM3A, ADAMTS2, ADISSP, AFDN, AGBL3, AKAP6, AMELX, ANKLE2, AP4E1, ARHGEF15, ARSD, ASIC3, ATP12A, ATP2B3, ATXN3L, BPESC1, CA5A, CASQ2, CBX7,
CC2D1A, CCDC121, CCDC144A, CCDC57, CD40LG, CDC14B, CDY1, CEP250, CFAP298, CHRNB4, CHRND, CMKLR2, CNGB1, COQ8A, COX17, CSNK1G1, CST5, CYB561D2, CYBC1, CYTH3, DAPK1, DBF4B, DCAF15, DELEC1, DIP2A,
DLL3, DMC1, DMRT1, DNAI7, DNAJB12, DNMT3B, DOCK5, DRD3, EBF2, EGOT, ELAVL2, ELP6, EML3, EPHB6, EPPIN, ERC2-IT1, ESRRB, EXOSC1, FAM106A, FKBPL, FLJ21369, FLJ42627, FOXI1, FRYL, FSCN2,
GABARAP, GALR2, GCM2, GET3, GLRA3, GNL3LP1, GPR143, GPR4, GTF2E2, H2BC11, H6PD, HBBP1, HCRTR1, HDAC6, HEXA-AS1, HHLA2, HIPK1, HNRNPAB, HNRNPD, HOXB5, HRC, HS3ST1, HSPB1, HYAL4, ID2,
IER2, IGH, IL12RB1, IL3, IL36R, INHA, IP6K1, ITSN1, IVNS1ABP, JPH3, KANSL1L, KIF24, KIF25-AS1, KLK10, KNL1, LAMA1, LARP7, LCE2B, LENEP, LGALS2, LIN37, LIPE, LOC100130741, LOC1720, LOC51145,
LOC57399, LRIT1, MAGED2, MAK16, MAML1, MAN2A2, MAP2K5, MAP4K1, MAPKAPK2, MARK3, MAST2, MED1, MGC13053, MIR600HG, MOSPD3, MRPS12, MTA1, MYCN, MYF5, MYOM2, NCOA6, NDST1, NEMP1, NIN, NKIRAS2,
NOS3, NOX3, NPR3, NR2F6, NSUN7, NXF3, OGA, OPRM1, OR12D2, OR2B2, OR2F2, OR2W1, OR3A2, OR7E19P, PADI4, PAPOLB, PBRM1, PCBD1, PDE4A, PDE6C, PDIA5, PDS5A, PHAF1, PHKA1, PHLPP2,
PIEZO1, PIK3R3, PKM, PLA2R1, PLEKHH3, PLPP2, PNN, PNPLA2, POGZ, POU3F3, POU3F4, PPIAL4A, PPIF, PPT2, PRB3, PRDM10, PRKCH, PSG11, PTGDR, PTTG2, R3HCC1, RAB9BP1, RAD21L1, RALGAPB, RASA4,
RBBP6, RBM22, RBM28, REST, RFPL1, RPH3AL, RPL23AP32, RPL26, RPP30, RPS16, RPS3, RPS6, RUNX1, S1PR1, SARAF, SELL, SEMA3D, SGK2, SHMT1, SLC13A4, SLC27A5, SLC35C1, SLC39A8, SLC4A10, SLIT1,
SMR3B, SNX24, SOX1, SOX14, SPO11, SPTLC2, SRSF1, SULT2B1, SUN1, SYCE1L, SYNE1, TACSTD2, TAF7L, TAS2R7, TBC1D12, TBC1D19, TBX1, TEAD1, TEX12, TEX13B, TEX261, THAP9, TIA1, TIGAR, TIGD6,
TIMM23, TLX1, TMUB2, TNNI2, TNNT2, TRADD, TRAK1, TRIM58, TRMT44, TRPC7, TTC28, TTLL12, TTTY2, U2AF1, UBE2D1, UFSP2, ULK2, UPK3A, USH2A, UST, VAC14, VCPIP1, VENTXP1, VPS13C, WDFY3,
ZBTB20, ZBTB33, ZFAND3, ZFP2, ZIC4, ZNF142, ZNF157, ZNF200, ZNF211, ZNF253, ZNF304, ZNF335, ZNF407, ZNF442, ZNF45, ZNF468, ZNF471, ZNF492, ZNF506, ZNF571, ZNF674, ZNF721, ZNF8, ZNF80, ZNF821

Down-regulated or lower (300):
ABCC8, ACKR4, ACO2, ACTL7B, ADAM30, ADGRL1, ADGRL3, ADPRH, AHCYL2, AIFM1, AKAP4, AMPD2, ARNT, ARR3, ARSB, ATF6, ATN1, ATP8A2, ATPAF2, AVPR2, B3GALT4, BAGE, BDKRB1, BMP8A, BOK,
BRD7P3, BRIX1, C21orf91, C3orf36, C9orf40, CABYR, CACNA1A, CACNA1F, CADM4, CASP10, CASQ1, CCS, CD33, CD3E, CDC42EP2, CDH7, CDKN2D, CES2, CFAP46, CFAP74, CHRNA4, CHRNB2, CLCA2, CLCNKB, CLDN11,
CLDN17, CLOCK, CNR2, CRHR2, CRYBA2, CRYBA4, CST8, CT55, CTF1, CYP27A1, CYP2A13, CYRIB, DCTN2, DDOST, DDX1, DDX19A, DLC1, DPEP1, DPF3, DPH5, DPP6, DSC3, DSCC1, DTX3, DUS2,
DUSP14, EDEM3, EEF1AKMT2, ELMO2, EPHA4, ERICH1, ETV4, EXTL1, FAIM, FAM184A, FAM20B, FAM53B, FAM66D, FGF6, FOXA2, FOXRED2, FSCN3, GABRR2, GATA2, GCGR, GDF5, GGA2, GIGYF2, GMNN, GNAS,
GOLIM4, GPATCH8, GPR32, GPRIN2, GSTT4, GTF3C3, GUCA1A, GUF1, GZMA, H2AC4, H2BC5, H4C7, H4C8, HACD3, HAND2, HNRNPA3, HOXA11, HOXD9, HRH3, HS6ST1, HSP90B1, HSPA4, HTR6, ICOS, IDH3G,
IFNB1, IKZF3, IL21R, INTS7, KCNC2, KCNC3, KCND2, KCNE1, KCNH4, KCNQ3, KHDRBS3, KHK, KIAA0319L, KLHDC2, KLRB1, KMT2D, KRT33A, KRT33B, KRT38, KRT85, LDLRAD4, LHX6, LINC00328, LINC00574, LINC00652,
LLGL1, LLPH, LNPEP, LOC440792, MAGEL2, MAGOH, MAP3K10, MAPK14, MAPK4, MEA1, MEG3, MEPE, MFSD6, MT4, MTO1, MTR, MUC8, MUTYH, MVK, NEFL, NEK1, NEO1, NEUROD6, NFATC2IP, NGRN,
NKX2-5, NLRP3, NOC2L, NOS1, NOS2, NRCAM, NSL1, NSMCE4A, NT5DC3, NTNG1, ODF1, OLFM1, OR2H1, OR7A17, OSBPL10, PAPPA2, PBX2, PDE6G, PDX1, PEX10, PEX12, PEX16, PGM5, PGP, PHKG2,
PI4K2A, PIK3C2G, PLAA, PLCB3, PLCL1, PLTP, POM121L2, POMGNT1, PPP2R5A, PPY, PRF1, PRKCE, PRKY, PRLR, PRMT8, PRPH2, PRPSAP2, PRR14L, PRR3, PRR34, PRRG2, PSMD4, PSMD5, PSME3IP1, PTBP2,
PTPRF, PXN, RAB3D, RAB3GAP1, RARS1, RASA3, RCL1, RFC5, RHBDL1, RRM1, RRN3, RTF2, SEC14L5, SEMA4F, SERPINA10, SGF29, SH2D3C, SIDT1, SIGLEC8, SIK3, SLC35E2A, SLC35G2, SLC38A10, SLC66A3, SMG6,
SNHG20, SOAT2, SPMAP2, SRP9, SS18, STK4, STUB1, STX8, STYXL1, SYNJ2BP, SYT2, TAAR3P, TADA3, TAF7, TBC1D8B, TBL2, TBX4, TDP2, TFCP2, TGFA, TGM4, THNSL1, TMBIM4, TMEM39A, TNFSF12,
TOP3A, TOX, TPP2, TRAIP, TRGV5, TTK, TTR, TTTY14, UBXN7, UCP1, UMPS, URGCP, VASH2, VIPR2, VPS26C, VPS45, WNT3, WRAP53, XRCC4, ZBTB48, ZBTB7C, ZFR, ZNF174, ZNF410, ZPR1P1
